AE-51-ZO26_0.01uM
Homo sapiens, Harmonizome dataset NIBR DRUG-seq U2OS MoA Box Gene Expression Profiles

Dose=0.01uM, PF-06446846, pcsk9 translation inhbitor targeting RPL17, PCSK9 (Novartis, 86271238)

Link: https://pubchem.ncbi.nlm.nih.gov/compound/86271238
Set type: drug perturbation
Association: gene-drug perturbation associations by differential expression of gene following drug perturbation
Measurement: gene expression by RNA-seq

Increased expression (3):
RPL23, PSMD12, UBB

Decreased expression (2):
EPHB2 SMIM13
